Gene set: LJP009 PC3 24H-AZD7762-10
Species: Homo sapiens
Database: Enrichr library LINCS L1000 Chem Pert
Set type: genes differentially expressed after treatment with a drug or compound
Resource: https://clue.io/

Up-regulated or higher (45):
AHNAK2, ATP2A3, BAG2, BEX1, BTG1, CXCL1, CXCL6, CYP1B1, DDX17, DNAJC12, DUSP1, FADS1, GALNT12, GDF15, GREM1, HMOX1, HSPB8, IGKV4-1, LCN2, LY6D, MMP3, MT1F, MT1M, ODC1, PDLIM4,
PDZK1IP1, PLPP3, PSD3, PTGES, RHOF, RPS6KA1, S100A7, S100A9, S100P, SERTAD2, SQSTM1, SRGN, TGFBI, TGM2, TIMP3, TMEM45A, TNC, TPD52L1, ZFP36, ZIC1

Down-regulated or lower (24):
ALDH5A1, AUTS2, CCNB1, CCND2, CENPE, CRYBG1, DLGAP5, FBXL12, IFI16, IGFBP2, KCTD12, KIF20A, LOC100505650, LPAR6, MAOB, NEK2, NR1H2, NTAN1, PRC1, SCGB1D2, SCGB2A1, SPARC, STMN1, VTCN1
